Organism: Homo sapiens
Source: Enrichr library Sciplex Drug Perturbation Signatures 2025
Set type: genes differentially expressed after treatment with a drug or compound
Resource: https://jaspar.elixir.no/

Up-regulated or higher (498):
AARS1 ABCC1 ABCC4 ABHD18 ABHD5 ABL1 ABL2 ACVR1 ADAMTS3 ADGRE2 ADGRL1 ADGRV1 ADNP AFF1 AGAP1 AGO2 AHI1 AIFM1 AIG1 ALKBH5 ANK3 ANKRD11 ANKS6 ANTXR2 APBA2
ARHGEF11 ARHGEF12 ARID1A ARID2 ARID3B ASH1L ASH2L ATF6 ATL2 ATM ATP1A4 ATP2B4 ATXN2 AUH BACH2 BAG6 BCLAF1 BIRC6 BLTP3A BPTF BRD4 BSDC1 BTAF1 BTBD7 BTBD9
BTF3L4 BTN3A3 CALU CANX CAPZA1 CAPZA2 CATSPERB CBFB CBL CBX5 CCDC6 CCNF CDC25C CDK5RAP2 CDK7 CEP104 CEP85L CHCHD3 CHD4 CHD7 CHD9 CHPT1 CILP CKAP5 CLEC16A
CLIC4 CLTCL1 CMBL CMC4 CMIP CNNM2 COX20 CPEB4 CPED1 CPPED1 CREB1 CREB3L2 CREBBP CRK CSNK2A2 CTIF CTSB CTSC CUL1 CUL3 CUL4A CYTH3 DCAF7 DCBLD2 DDX5
DDX52 DENND4C DEPDC1B DHX34 DLG1 DOCK9 DYM DYNC2I1 E2F3 ECI1 EGLN3 EHBP1 EIF2AK3 EIF3A EIF4G2 ELF2 ELL2 ELP2 ENSA EP400 EPB41L2 ERCC1 ESCO1 ESYT2 ETF1
ETFA EXO1 EXT2 F2RL3 FAM13A FAM222B FANCA FBXL13 FBXO11 FBXO42 FKBP5 FKBP8 FLNB FNBP1 FNBP4 FOXO3 GABBR1 GABRG3 GALNT10 GALNT5 GALNT6 GAPVD1 GATAD2B GFOD1 GFPT1
GGA1 GGA2 GGA3 GLS2 GLYAT GMPR GNB1 GNL1 GOLGA1 GOLGA4 GORASP2 GPATCH8 GPC5 GRB10 GSE1 GSPT1 GTF3C1 HBE1 HBZ HECTD4 HERC3 HIRA HM13 HMBS HNRNPR
HOXB4 HSP90B1 HSPH1 IGF2R IGSF1 IL12RB2 IL6ST IMMP2L INVS IPO11 ITGA5 ITGB1 JAK1 KCNH2 KDELR1 KDELR2 KDM5B KIAA0319L KIF13A KIF18A KIF20B KIF21A KLHL18 KNL1 KPNA6
KPNB1 LAMP2 LARP1 LBR LDHA LEPROT LIMD1 LIN52 LMAN1 LONP1 LPAR5 LRCH3 LRIF1 LRIG2 LRP12 LRRC61 LTBP1 LUC7L LUC7L3 MACC1 MACF1 MAP4K3 MAPK6 MARCHF6 MARCKSL1
MAVS MBOAT2 MCAM MDC1 MDM4 MED23 METTL2B MFSD11 MGAT5 MIA3 MICU2 MKI67 MRPL20 MRPS18A MSH2 MSI2 MYO18B MYO9B N4BP2L2 NAA10 NABP1 NANS NAV1 NBAS NBEAL1
NCAPG NCOR1 NECTIN2 NF1 NFAT5 NFE2L2 NGLY1 NIPBL NMU NOL9 NOLC1 NR3C1 NRIP1 NUMB NUP153 NUP214 NUP98 OAZ1 OSBPL9 OXSR1 P2RX1 PACS1 PAFAH2 PAPOLA PARD3B
PARP1 PCDHB16 PCMT1 PDE11A PDE3B PDE7A PDPK1 PDS5A PDXK PEBP1 PGPEP1 PHACTR4 PI4KA PIAS1 PIGB PIGL PJA2 PKM PLD3 PLEKHA8 PMM2 POLK PPP1R12B PPP1R9B PPP2R5C
PPP3CC PRAME PRDX2 PRIM2 PRKAR1B PRKAR2A PRKCA PRKCB PRKD2 PRKDC PRR11 PRRC2C PSMC6 PSME4 PTP4A2 PTPN7 PTPRR PTTG1IP PUS7 QKI QPRT QTMAN R3HDM4 RAB11FIP3 RAB31
RAB35 RAB3GAP1 RAPGEF2 RBM15 RETREG3 RFX7 RHD RNF138 RNF217 RNF34 RORA RPL38 RPN2 RPS12 RPS19 RPS2 RPS6KA3 RPS6KC1 RPTOR RRAD RRBP1 RSRP1 RTN3 RYBP SACK1D
SAMD8 SAPCD2 SBF2 SCAP SEPTIN11 SEPTIN6 SERP1 SERPINB6 SERTAD2 SETD5 SFTPA2 SGO2 SH3D19 SIAH2 SINHCAF SKA2 SKI SLC19A1 SLC25A13 SLC25A37 SLC25A40 SLC2A3 SLC31A1 SLC37A3 SLC39A9
SLC43A3 SLC48A1 SLC6A6 SLCO2B1 SLTM SMAD5 SMARCC1 SMARCC2 SMC4 SMYD3 SND1 SNRNP200 SNX13 SNX2 SNX29 SORCS1 SOS1 SPG7 SPPL2A SPTB SREBF1 SRPK2 SSH2 SSR2 ST3GAL2
ST8SIA6 STEAP1B STIM1 STK40 STRIP2 STX6 SUMO2 SUPT3H SUPT6H SYK SYNCRIP SYVN1 TAF8 TANGO2 TANGO6 TAPBP TARS1 TASOR2 TBC1D20 TBL1X TBXA2R TDG TEAD1 TENT4B TET1
TET3 TFRC TLE5 TLK1 TMEM131L TMEM158 TMEM165 TMEM33 TMSB4X TNFRSF1A TNFRSF1B TNNT1 TOP2A TOP2B TOX4 TP53 TPST2 TPX2 TRAM2 TRIM27 TRIM28 TRIP12 TRIT1 TRMT2A TRNAU1AP
TRPS1 TSPAN5 TTC3 TTF1 TTLL12 TUBA1B TUBD1 TUBGCP4 TXN2 UBA6 UBAP2 UBE2E1 UBE2H UBE2S UBR1 UBR3 UBR4 UBXN7 USP33 USP37 USP53 USP9X UTRN VASP VEPH1
VRK2 WASF2 WDFY3 WDR12 WDTC1 WSB1 XPO5 YAF2 YES1 YIF1B ZBTB11 ZC3HAV1 ZCCHC7 ZCCHC8 ZDHHC14 ZFYVE1 ZGRF1 ZNF445 ZNF638 ZNF652 ZNF787 ZWILCH ZYG11A

Down-regulated or lower (500):
ABCB7, ABCB9, ABCC5, ABHD3, ABI1, ACACA, ACADM, ACBD3, ACO2, ACSS2, ACTN4, ADAM17, ADIPOR2, AFG2A, AGK, AHCTF1, AHCYL2, AK1, ALDH1A2, ALMS1, ANK1, ANKLE2, ANKRD17, ANKRD28, ANKS1A,
AOPEP, APOE, ARFGEF1, ARHGAP11A, ARHGAP28, ARIH1, ARL15, ASF1B, ASPM, ATAD2B, ATF7IP2, ATG10, ATG5, ATP5MC2, ATP8B2, AURKA, AVL9, B4GALT1, B4GALT5, BAZ2B, BCCIP, BCL2L1, BICD1, BLVRB, BMPR1A,
BRAF, BRCA1, BRI3BP, BZW2, CALN1, CALR, CAPRIN1, CBFA2T2, CBFA2T3, CCDC88A, CCNI, CCT3, CD164, CD46, CD55, CDC42SE2, CDK12, CDK17, CDK8, CDKAL1, CDYL, CELF1, CELF2, CENPF, CENPK,
CEP350, CFDP1, CFH, CHD8, CHML, CHST11, CLASP1, CLASRP, CLCN7, CLIP2, CMC1, CNKSR3, CNOT6, CNST, COA1, COMMD10, COPG2, COXFA4, CRADD, CTNNAL1, CTPS1, CWC27, CYP20A1, DAPK1, DARS1,
DCAF10, DCP1A, DCTN2, DEK, DENR, DESI2, DFFA, DHX36, DHX9, DIAPH1, DIS3L2, DMTF1, DNAJC11, DNAJC3, DRC8, DSTYK, ECD, EDARADD, EEA1, EEF1D, EFCAB14, EGLN1, EIF3M, EIF4B, EIF4G3,
ELOVL5, ELOVL6, EMC3, EML4, ENKUR, EPS15, ERCC8, ESRRA, EVI5, EXOC2, FAF1, FANCD2, FBH1, FBXL17, FBXO17, FCHSD2, FDPS, FGF13, FHIT, FOXK2, FRYL, FTH1, FTO, FXN, GALNT15,
GART, GATA2, GATAD2A, GATD1, GCLC, GCN1, GDA, GDI2, GFM2, GIGYF2, GIPR, GLUL, GMCL1, GNAQ, GNPDA1, GPHN, GRAP2, GSTCD, H3-3B, HACD3, HAT1, HDLBP, HELZ, HERC1, HIBADH,
HIBCH, HIP1, HMGCS1, HNRNPA3, HNRNPC, HNRNPF, HNRNPU, HP1BP3, HSF1, HSP90AA1, HSP90AB1, HSPA4, HSPB1, IARS1, IGF1R, IGF2BP2, IPO7, IQGAP1, IQGAP2, ITGB1BP1, ITPRIP, JARID2, JMJD1C, KANSL1, KAT6A,
KATNBL1, KDM3B, KHDC4, KHDRBS1, KHSRP, KIAA1958, KIFC3, KLHDC10, KLHL22, KMT2E, KRT18, KRT8, LARP4B, LCLAT1, LDLR, LETMD1, LIN9, LMBR1, LMNB1, LOC112694756, LPCAT3, LRBA, LRPPRC, LRRC8B, LRRFIP1,
LRRFIP2, LSM8, LYN, LYRM4, LYRM7, MAGI3, MAP3K14, MAP4, MAPK1, MAPKBP1, MAPRE2, MBD5, MBNL2, MBOAT7, MBTPS1, MCU, MDN1, MED13, MED13L, MEIS2, MGA, MIB1, MICAL2, MICU1, MIER1,
MKLN1, MLLT10, MLXIP, MRPL13, MRPS18B, MTCL2, MTHFR, MTM1, MTREX, MVD, MYB, MYO3B, NAA25, NARS2, NCAM2, NDUFS4, NEK1, NFYC, NIPSNAP2, NMT2, NOL4L, NOL8, NPLOC4, NPRL3, NR2C1,
NR2C2, NR6A1, NSD2, NSD3, NSMCE2, NSUN6, NT5DC3, NUCKS1, NUP107, NUP188, NUP58, OCIAD1, ODF2, OPA3, OPHN1, ORC3, P4HB, PACSIN2, PBK, PCM1, PDE4D, PDZD8, PFKFB3, PFN1, PGRMC2,
PHGDH, PHKB, PHTF2, PIBF1, PICALM, PIP4K2A, PKN1, PKN2, PLCL1, PNPT1, POLG2, POLH, PPARD, PPARGC1B, PPHLN1, PPM1F, PPME1, PPP2R2A, PPP6R3, PRELID2, PRKCSH, PRKRIP1, PRMT3, PROS1, PRP4K,
PSMB7, PTEN, PTH2R, PTK2B, PUM2, PUM3, RAB28, RAB6A, RAB7A, RABGAP1L, RABL6, RAD51B, RAD9A, RALGAPA1, RAP1A, RBBP4, RBBP6, RBM39, RBSN, RC3H1, RCC1L, RCOR1, REV3L, RHBDD2, RHEB,
RHOBTB3, RHOT1, RIPOR3, RNASE3, RNF168, RNGTT, RPL10A, RPL15, RPL23A, RPL27A, RPL30, RPL34, RPLP2, RPS11, RPS16, RPS24, RPS29, RPS4X, RPSA, RRP1B, RSBN1L, RTN4, RUNX1, S100PBP, SACM1L,
SAMSN1, SCAI, SCARB1, SCLT1, SEMA3A, SENP6, SEPTIN7, SETD2, SETX, SFPQ, SGMS1, SIPA1L1, SLA2, SLC10A7, SLC16A1, SLC20A2, SLC25A1, SLC25A12, SLC25A21, SLC30A9, SLC33A1, SLC38A2, SLC39A11, SLC4A2, SMAP2,
SMARCA4, SMC5, SMG6, SNX8, SOCS5, SOX6, SPATS2, SPIDR, SPTBN1, SRMS, SRRM1, SRSF11, SSU72, ST3GAL3, ST6GAL1, ST7L, STAT5A, STAU2, STIP1, STK24, STON2, STRBP, STRN3, SUSD1, SUZ12,
TAC4, TAF1, TAF3, TAF4B, TAOK3, TBC1D23, TBL1XR1, TCF12, TENM1, THADA, THOC2, TIMM23, TMC6, TMEM50B, TMEM59, TMOD1, TMSB10, TNFAIP8, TNPO2, TNPO3, TNRC18, TNRC6B, TOM1L1, TPR, TRAPPC10,
TRAPPC8, TRIM33, TRNT1, TSC22D2, TTC17, TYW1, UBA1, UBA2, UBE2K, UBE4B, UBR5, UBXN4, UFD1, UPF3A, UQCRH, USP15, USP24, USP34, UVRAG, VAC14, VCL, VKORC1L1, VMP1, VPS13C, VPS13D,
VPS39, VPS54, VPS72, VWDE, WAC, WDR36, WDR45B, WWOX, XKR3, XRCC4, XRCC5, ZBTB35, ZCCHC17, ZEB2, ZFPM1, ZFR, ZKSCAN1, ZKSCAN5, ZMYND8, ZNF367, ZNF496, ZNF609, ZNF644, ZNF721, ZRANB3

Set: K562 2-METHOXYESTRADIOL 10NM 24H
